Set: MGS546 Human mixed sex deltoid muscle v heart atrium GSE7307
Species: Homo sapiens
Database: Enrichr library SysMyo Muscle Gene Sets
Study: GSE7307
Set type: genes differentially expressed in disease samples or models against controls
Resource: http://sys-myo.rhcloud.com/

Down-regulated or lower (230):
MYH6, RASSF3, NCKIPSD, MLPH, CABLES2, FLNA, RP11-23P13.6, NR1D1, CALD1, NPPB, SECISBP2L, CHCHD10, IFI27, FOSB, HSP90B1, MYL9, NUPR1, NAV2-AS2, HYOU1, NFIC, TLE5, SYNDIG1, SPTBN1, CNN3, LGALS3BP,
LOXL1, CRIP2, FBLN5, OGN, EPHX1, CSDC2, MTA1, S100A6, STING1, FADS1, RYR2, CSGALNACT1, MARCKSL1, PYGB, LAMB1, CHIC2, SELENOM, JUN, MMP2, JUNB, MYL7, TRNP1, ARL2BP, SLCO3A1, BEX3,
MYOCD, BEX4, ADCY6, FKBP2, RNASE1, CCND3, PROM1, PCOLCE, CYB5R3, PTN, RABGAP1L, TRA2A, DKK3, SMC3, NPPA, MCAM, TESC, RBPMS2, CORIN, NBL1, SERPINE2, PLA2G5, PEA15, ARHGDIB, BSG,
RARRES2, S100A11, JUP, SLC4A3, PTGFRN, SPTAN1, SHISA5, PLCXD3, ID1, ADCY5, DPT, APH1A, PTGDS, AGT, LHFPL6, TBC1D9, TXN, IGFBP4, PPP1R12B, ZFP36, MFAP4, PTMS, FEZ1, SRPX, FBLN1,
ARPC1B, CD74, CAPZB, TCEAL9, ADIRF, IER2, PKIG, DPY19L2, PLOD2, MGAT5, ECM1, CCN2, S100A1, DENND5A, GXYLT2, TAGLN2, MGAT4B, RHOB, CCND1, PHF1, MEIS2, CDH19, NES, INAFM1, BBLN,
PDE2A, LTBP1, MICAL2, GLT8D2, CCN1, EZR, RP11-382A20.3, ID4, GATA6, GATA6-AS1, PLXNB2, CXCL2, CDC42BPB, HLA-F, HNRNPUL1, ROMO1, COQ10B, TNNI3, SRGN, HES1, C14orf180, TGFB1I1, MAFF, TCEAL2, COL18A1,
NMRK2, CCL2, TIMP3, ACTN1, TMSB10, SPIN1, NDUFS5, APP, MAP1B, ISG15, ID2, CCND2, AMOTL2, SLC12A7, TSPAN18, CSAD, TRAPPC1, FYN, CORO2B, EGR1, MYBPC3, RAB34, KCNA5, CPE, LRP5,
RPL11, COL6A2, DUSP6, COL1A1, SPHKAP, RBPMS, GJA4, NAP1L1P3, KANSL1, SKI, GPR137B, MYL4, DDX24, PLEKHA5, ABLIM3, PPDPF, SORBS2, DMPK, DRAP1, PXDNL, NDRG4, TIMP1, SLC8A1, COL4A2, GSN,
MYADM, PFN1, CDH2, SAT1, STAT4, FOS, NKX2-5, MGP, ID3, SDF4, IGSF10, NEBL, RHOC, TMEM243, RP11-148B6.1, GNAI2, FGF12, HAND2-AS1, RBMS1, CADPS, CALR, GATAD2B, GDI1, KDELR1, CPQ,
LENG8, IGFBP7, CD58, ATP5MGP2, ESAM
